CPC006 HT115 6H-cot-10b-44.4
Homo sapiens, Enrichr library LINCS L1000 Chem Pert

Set type: genes differentially expressed after treatment with a drug or compound
Resource: https://clue.io/

Up-regulated or higher (161):
ERG, AHCYL2, UBOX5, EMC7, ASPA, ITFG2, ATXN10, CCND2, CHMP1B, PCLAF, SMYD3, ANK2, CARMIL1, ALDH7A1, NR0B2, CHKB, CASKIN2, ARHGAP35, FERMT2, BCL7C, CCDC59, XBP1, CAPN10, ANKRD17, ASGR2,
CEP76, BHLHE40, KLRC3, KCTD5, ATP2C1, PRDX1, PANX1, ARHGAP33, GREM2, CCL25, GABRA4, KAT7, NOTCH1, HNRNPAB, FUBP1, NABP1, DHX9, AP2S1, ASRGL1, INPP5D, NR3C1, CLDN7, UBQLN2, DCAF11, ARL4C,
ITGA7, CDHR1, CBLL1, CNOT7, CHMP4A, NR0B1, TBC1D1, REX1BD, JPT2, ASAP3, PHKB, EIF1AX, TCERG1, FMO2, CDC14A, CAPN6, ATP1A1, CDKN2D, H2BC8, FAIM, KLK13, PAX8, SYK, IGFALS, EPOR,
GYPA, NOSIP, HFE, BRCA2, CCL5, TM4SF1, NR3C2, ITGB5, CD244, HLA-DRA, AQP1, APMAP, P4HA2, SH3BP5, GABRB3, ADAM20, HLA-DQB1, PAX4, CETN2, ARID5B, CACNG5, DYRK2, ANP32A, CENPS, UBE2C,
CPD, ARMC9, APOOL, MAGI1, HGF, TAF1A, ALG8, FOXC2, FBXO11, RAP1GAP, ABCD3, HNF4G, EN1, GUF1, APOC4, CHD8, CASP6, PRCP, CLN8, CNPY2, ABHD2, AMACR, ADAMTS7, BCL10, FBXL12,
APAF1, AKT1, DCAF10, IGF2R, ATP2B1, PRY, TRIM13, CD44, DYRK4, RGS9, ATP11A, CASP10, HOXA10, CCR9, CXCR5, GPR107, BCKDK, DHRS12, PLCE1, RAD51C, EHMT1, AGPAT1, DTL, VAV3, CCL18,
C11orf71, ESR1, SLC27A3, DMP1, MFNG, AMDHD2, AKR1B1, ERAP1, LAP3, ADH5, TSKU

Down-regulated or lower (110):
ABI2, ACAA1, ACO2, ADCK2, ADK, AGGF1, APOBEC3G, ARPC2, ASB8, ATF5, ATOX1, ATP8B2, BABAM2, BMP7, BSPRY, CAPZA2, CCDC30, CCHCR1, CDC14B, CEBPZ, CHIC2, CLOCK, CLU, COL14A1, COLGALT2,
COPB2, CTNNA1, CYP4F11, DAXX, DCAF8, DDB2, DERL2, DFFB, DICER1, DMPK, DUSP1, EBP, ECE2, EDA2R, EED, EGFR, ELAC2, ESR1, FKBP1A, FXYD7, GALE, GNG11, GPR65, HADHA, HLF,
HLTF, HNRNPH2, HS6ST1, HSPH1, ICAM3, IFT122, IGF2R, IGHM, IL21R, ITCH, ITGA2B, JAK3, KCNJ12, KERA, KIF14, KRT31, LHX2, LST1, MAPKAPK2, MELK, NARS1, NGRN, NMRK1, NPR1, NQO2,
NRAS, NUCB1, NUS1P3, OGT, OXCT1, PHGDH, PKLR, PLEKHM1, PLSCR2, PLXNA1, PPP1R14B, PPP2R5B, PPP6R1, PSMD10, RECK, RFPL2, RNMT, RPL18, SIKE1, SLC25A13, SLC29A1, SLC30A10, SLC3A2, SPINK2, SPOCK3,
STAT3, TSPAN6, XK, ZNF586, ZNF783, ZNF787, ZNF79, ZNHIT2, ZNHIT3, ZNHIT6
